CPC005 MCF7 6H-cgs 15943-10.0
Homo sapiens, Enrichr library LINCS L1000 Chem Pert

Set type: genes differentially expressed after treatment with a drug or compound
Resource: https://clue.io/

Up-regulated or higher (32):
- MELK (maternal embryonic leucine zipper kinase)
- ELAC2 (elaC ribonuclease Z 2)
- SMNDC1 (survival motor neuron domain containing 1)
- HSPH1 (heat shock protein family H (Hsp110) member 1)
- APOOL (apolipoprotein O like)
- ADRA1A (adrenoceptor alpha 1A)
- GPR107 (G protein-coupled receptor 107)
- CD47 (CD47 molecule)
- ASF1B (anti-silencing function 1B histone chaperone)
- AMDHD2 (amidohydrolase domain containing 2)
- AP3S2 (adaptor related protein complex 3 subunit sigma 2)
- POU5F1P4 (POU class 5 homeobox 1 pseudogene 4)
- LOXL1 (lysyl oxidase like 1)
- PTK2B (protein tyrosine kinase 2 beta)
- USP14 (ubiquitin specific peptidase 14)
- CSN3 (casein kappa)
- HNF4G (hepatocyte nuclear factor 4 gamma)
- FGFR2 (fibroblast growth factor receptor 2)
- ADH5 (alcohol dehydrogenase 5 (class III), chi polypeptide)
- CCR9 (C-C motif chemokine receptor 9)
- ADCY2 (adenylate cyclase 2)
- INTS3 (integrator complex subunit 3)
- HHEX (hematopoietically expressed homeobox)
- ASB6 (ankyrin repeat and SOCS box containing 6)
- NTRK2 (neurotrophic receptor tyrosine kinase 2)
- KCNN1 (potassium calcium-activated channel subfamily N member 1)
- IGHM (immunoglobulin heavy constant mu)
- CDH10 (cadherin 10)
- MISP (mitotic spindle positioning)
- CRISP1 (cysteine rich secretory protein 1)
- FOXC2 (forkhead box C2)
- AASS (aminoadipate-semialdehyde synthase)

Down-regulated or lower (54):
- SIKE1 (suppressor of IKBKE 1)
- SERPINB3 (serpin family B member 3)
- SLC38A7 (solute carrier family 38 member 7)
- SLC38A6 (solute carrier family 38 member 6)
- PLXNB1 (plexin B1)
- RPA1 (replication protein A1)
- STAMBP (STAM binding protein)
- NPEPL1 (aminopeptidase like 1)
- FEN1 (flap structure-specific endonuclease 1)
- EID1 (EP300 interacting inhibitor of differentiation 1)
- SPPL2B (signal peptide peptidase like 2B)
- POLR3F (RNA polymerase III subunit F)
- SLC30A10 (solute carrier family 30 member 10)
- ERC2 (ELKS/RAB6-interacting/CAST family member 2)
- RFPL2 (ret finger protein like 2)
- HUNK (hormonally up-regulated Neu-associated kinase)
- PLVAP (plasmalemma vesicle associated protein)
- POP5 (POP5 ribonuclease P/MRP subunit)
- RREB1 (ras responsive element binding protein 1)
- PLP1 (proteolipid protein 1)
- SLC3A2 (solute carrier family 3 member 2)
- SRC (SRC proto-oncogene, non-receptor tyrosine kinase)
- IGF2R (insulin like growth factor 2 receptor)
- SRPK3 (SRSF protein kinase 3)
- RIMS2 (regulating synaptic membrane exocytosis 2)
- SLC29A1 (solute carrier family 29 member 1 (Augustine blood group))
- ZNF83 (zinc finger protein 83)
- SNAPC3 (small nuclear RNA activating complex polypeptide 3)
- REEP4 (receptor accessory protein 4)
- PLS3 (plastin 3)
- NQO2 (N-ribosyldihydronicotinamide:quinone dehydrogenase 2)
- APLNR (apelin receptor)
- SLC22A1 (solute carrier family 22 member 1)
- SOD2 (superoxide dismutase 2)
- RNASEH2A (ribonuclease H2 subunit A)
- RFX1 (regulatory factor X1)
- AFF1 (ALF transcription elongation factor 1)
- SRGN (serglycin)
- SPINK2 (serine peptidase inhibitor Kazal type 2)
- PKLR (pyruvate kinase L/R)
- PRX (periaxin)
- INO80B (INO80 complex subunit B)
- PLSCR2 (phospholipid scramblase 2)
- KCNJ12 (potassium inwardly rectifying channel subfamily J member 12)
- ATP8B2 (ATPase phospholipid transporting 8B2)
- ECEL1 (endothelin converting enzyme like 1)
- SSTR3 (somatostatin receptor 3)
- RGS5 (regulator of G protein signaling 5)
- RPL18 (ribosomal protein L18)
- SLC35E2A (solute carrier family 35 member E2A (pseudogene))
- SERPINB13 (serpin family B member 13)
- PODXL (podocalyxin like)
- PLXNA1 (plexin A1)
- PPP1R14B (protein phosphatase 1 regulatory inhibitor subunit 14B)
